alpha-estradiol-6970
Homo sapiens, Harmonizome dataset CMAP Signatures of Differentially Expressed Genes for Small Molecules

Set type: small molecule perturbation
Association: gene-small molecule associations by differential expression of gene following small molecule perturbation
Measurement: gene expression by microarray

Increased expression (99):
ABCA7 ABHD17B ADRA1D AGPAT3 ALDH3B1 APOC1 ARFGEF2 ARVCF AURKA B4GALT6 BCL2 CA9 CARD9 CAVIN1 CD47 CHRM3 CLBA1 CLDN17 CLU CRISP2 CTNS DAPK2 DBN1 DLGAP4 DSTYK
EDA EGFL7 EGR3 EPOR ESR1 ETV6 FAM131A FGL1 FLT4 GK GLP1R GLS GM2A HCFC1 HCG4 HSPA1L HTR1E IDS IFNAR1 IL11 INPP5B ITM2C ITPKB KATNB1 KLHL22
KRT19P2 KRT24 LMBR1L MAN2C1 MAP3K1 MAP3K12 MAPT MAST3 MAST4 MED12 MYO10 NAB2 NCBP1 PGBD5 PHF20 PPP3R1 PRSS16 QTMAN RBM12 RIN1 RS1 RYR2 S100A7 SBF1 SH3BP2
SIDT2 SLC25A30 SLC29A1 SLC6A6 SORT1 SPART ST7 TGM2 TK2 TPM1 TTC28 TUBA3D UTY VAPB VEGFA WDR76 WFDC2 XIAP XK ZNF362 ZNF473 ZNF609 ZNF711 ZNF76

Decreased expression (99):
- ALOX12P2 (arachidonate 12-lipoxygenase pseudogene 2)
- GTF2F2 (general transcription factor IIF subunit 2)
- CORO1A (coronin 1A)
- CCNT1 (cyclin T1)
- SNIP1 (Smad nuclear interacting protein 1)
- IFT81 (intraflagellar transport 81)
- YEATS2 (YEATS domain containing 2)
- STARD5 (StAR related lipid transfer domain containing 5)
- SLC12A9 (solute carrier family 12 member 9)
- IGF2BP2 (insulin like growth factor 2 mRNA binding protein 2)
- TCTA (T cell leukemia translocation altered)
- AIRIM (AFG2 interacting ribosome maturation factor)
- ST3GAL5 (ST3 beta-galactoside alpha-2,3-sialyltransferase 5)
- RFX7 (regulatory factor X7)
- H2AC17 (H2A clustered histone 17)
- C3orf52 (chromosome 3 open reading frame 52)
- LYPD3 (LY6/PLAUR domain containing 3)
- UNC119 (unc-119 lipid binding chaperone)
- CPPED1 (calcineurin like phosphoesterase domain containing 1)
- MUM1
- SLC25A10 (solute carrier family 25 member 10)
- EIF4ENIF1 (eukaryotic translation initiation factor 4E nuclear import factor 1)
- B3GAT3 (beta-1,3-glucuronyltransferase 3)
- ECHDC3 (enoyl-CoA hydratase domain containing 3)
- TRMU (tRNA mitochondrial 2-thiouridylase)
- PGP (phosphoglycolate phosphatase)
- CLN6 (CLN6 transmembrane ER protein)
- AMPD2 (adenosine monophosphate deaminase 2)
- GLCE (glucuronic acid epimerase)
- ZBTB25 (zinc finger and BTB domain containing 25)
- SYNGR3 (synaptogyrin 3)
- SLC36A1 (solute carrier family 36 member 1)
- C1orf115 (chromosome 1 open reading frame 115)
- PCTP (phosphatidylcholine transfer protein)
- HOXC13 (homeobox C13)
- EEF1AKMT3 (EEF1A lysine methyltransferase 3)
- SLC2A8 (solute carrier family 2 member 8)
- FOXK2 (forkhead box K2)
- FAM86C1P (family with sequence similarity 86 member C1, pseudogene)
- ZNF253 (zinc finger protein 253)
- SIGIRR (single Ig and TIR domain containing)
- MAPK12 (mitogen-activated protein kinase 12)
- TIMM50 (translocase of inner mitochondrial membrane 50)
- CTC1 (CST telomere replication complex component 1)
- JADE3 (jade family PHD finger 3)
- FMO4 (flavin containing dimethylaniline monoxygenase 4)
- ZNF432 (zinc finger protein 432)
- LRFN4 (leucine rich repeat and fibronectin type III domain containing 4)
- CAMTA2 (calmodulin binding transcription activator 2)
- L2HGDH (L-2-hydroxyglutarate dehydrogenase)
- BICRA (BRD4 interacting chromatin remodeling complex associated protein)
- VPS33A (VPS33A core subunit of CORVET and HOPS complexes)
- ZNF282 (zinc finger protein 282)
- NRGN (neurogranin)
- DYNC2I1 (dynein 2 intermediate chain 1)
- AOX1 (aldehyde oxidase 1)
- KAT2B (lysine acetyltransferase 2B)
- CPAP (centrosome assembly and centriole elongation protein)
- ETAA1 (ETAA1 activator of ATR kinase)
- ATAD3A (ATPase family AAA domain containing 3A)
- TRIP10 (thyroid hormone receptor interactor 10)
- COQ8A (coenzyme Q8A)
- HAUS6 (HAUS augmin like complex subunit 6)
- C5 (complement C5)
- HAUS2 (HAUS augmin like complex subunit 2)
- SMG1 (SMG1 nonsense mediated mRNA decay associated PI3K related kinase)
- SH2B3 (SH2B adaptor protein 3)
- S100A4 (S100 calcium binding protein A4)
- TANC2 (tetratricopeptide repeat, ankyrin repeat and coiled-coil containing 2)
- ACVR2B (activin A receptor type 2B)
- PARD6A (par-6 family cell polarity regulator alpha)
- DYNC2H1 (dynein cytoplasmic 2 heavy chain 1)
- EFNA1 (ephrin A1)
- DNAL4 (dynein axonemal light chain 4)
- GPRASP3 (G protein-coupled receptor associated sorting protein family member 3)
- MRPL2 (mitochondrial ribosomal protein L2)
- LRIG2 (leucine rich repeats and immunoglobulin like domains 2)
- ANKS1A (ankyrin repeat and sterile alpha motif domain containing 1A)
- ERI3 (ERI1 exoribonuclease family member 3)
- CSTA (cystatin A)
- CLSPN (claspin)
- MYO1E (myosin IE)
- ABCC4 (ATP binding cassette subfamily C member 4 (PEL blood group))
- SOWAHC (sosondowah ankyrin repeat domain family member C)
- FBXO31 (F-box protein 31)
- NES (nestin)
- RNF19A (ring finger protein 19A, RBR E3 ubiquitin protein ligase)
- ZNF668 (zinc finger protein 668)
- SH3GL1 (SH3 domain containing GRB2 like 1, endophilin A2)
- ZBTB10 (zinc finger and BTB domain containing 10)
- CCDC6 (coiled-coil domain containing 6)
- PCSK1N (proprotein convertase subtilisin/kexin type 1 inhibitor)
- NOTCH1 (notch receptor 1)
- SGTA (small glutamine rich tetratricopeptide repeat co-chaperone alpha)
- RIBC2 (RIB43A domain with coiled-coils 2)
- DDIT3 (DNA damage inducible transcript 3)
- MSANTD2 (Myb/SANT DNA binding domain containing 2)
- EVPL (envoplakin)
- LRPAP1 (LDL receptor related protein associated protein 1)
